Organism: Homo sapiens
Source: Enrichr library LINCS L1000 Chem Pert
Set type: genes differentially expressed after treatment with a drug or compound
Resource: https://clue.io/

Up-regulated or higher (151):
ATP5MJ, CSN3, ECHS1, ERLIN1, HEG1, DPF2, CBLL1, SMC1A, DCAF10, RPAP1, MELK, MAP2K4, JUN, MYLK, SLC30A10, AMT, APOBEC3G, C11ORF48, RGS5, NPRL3, ALDOB, STX1A, LOXL1, B3GALT1, APEH,
DUT, SSTR3, SLC3A2, PLXNB1, ANKRA2, CGGBP1, RAD50, CACNA1I, CDX1, MBNL2, EP300, BTG3, SRPK3, CEP97, TMEM97, APPBP2, PLXDC1, RPA1, ABAT, PKP3, DERA, SOD2, NPEPL1, ANKRD12, STK10,
ALOX5AP, HSP90B1, HSPH1, LYRM1, PRKAG2, LSM14A, CDH15, ARHGAP12, SPINK2, POLD4, ERGIC3, CLN3, DPM2, ADH5, RIMS2, ADCYAP1, TMEM258, AMZ2, MVB12B, AASS, NTRK2, EDA2R, BTN3A2, CFH, CRBN,
TP53, DDX18, SQLE, NQO2, CCKAR, ASF1A, CANT1, DAG1, C2CD5, ABCA1, KDR, CD24, APOE, GRID2, CDHR1, FOXC2, SLC29A1, ADCY2, CEBPD, NPY, PKLR, TAOK2, PLXNA1, PLSCR2, CD81,
BNC2, NUP62, POLR3F, BAG4, SPACA9, TSFM, DICER1, IQGAP1, RFPL2, SYNGR3, SLC22A1, RPL18, CETN1, SRC, CCL25, SLC38A6, SKIC2, PPP1R14B, HSD17B11, ERC2, MPC2, RNASEH2A, CASKIN2, MACROH2A1, SIKE1,
CREB1, LOC100170939, ICAM3, ASRGL1, PRX, PPARG, RBM15B, CAT, AP3S2, MAIP1, RRP8, PTK2B, SLC38A7, PODXL, SOX11, TLE6, CHRM5, RFX1, RREB1, ERG, EDEM3, ITGA2, CLDN8, WASHC3, METTL4,
SPPL2B

Down-regulated or lower (95):
ABCA2 ACAT2 ACOT7 ACOX1 ACRV1 ACSL5 ADM ADSS2 AFF1 AGGF1 AKTIP ALDH4A1 ANAPC5 ANXA11 APOOL ARL1 ARL4A ARMC1 ATF5 ATF7IP ATXN1 BCL6 BZW1 CABIN1 CAPNS1
CASP3 CDK10 CHMP6 CHRNA2 CHST3 CLINT1 CMA1 CMPK1 CNOT4 COASY COBLL1 COPB2 CPNE3 CPOX CPSF7 CYP2A7 DCAF6 DDO DNAJC9 DPP6 DPT DTX2 ECEL1 EED EFCAB14
EFHC1 ELK1 FER1L4 FN3K FUT9 FXYD7 GABRE GABRQ GJA4 GNA11 GPATCH1 GPR161 GRIN1 GZMK H2AC6 HGF HMBS HMGCR HS6ST1 IGSF3 INPP1 KRT31 MAPKAPK2 NR2E3 NRIP3
NUS1P3 OR10J1 PLXND1 PRKACA RRP12 SLC39A8 SMNDC1 SPTAN1 TGFBR2 TOX4 TPD52L2 TRAPPC6A UBE3C YKT6 YRDC YWHAH-AS1 ZMYM2 ZNF10 ZNF821 ZNF83

Set: CPC009 VCAP 24H-BRD-K36354764-10.0
